Organism: Rattus norvegicus
Source: Enrichr library DrugMatrix
Set type: genes differentially expressed in rat or human cells and tissues after a compound
Resource: https://ntp.niehs.nih.gov/drugmatrix/

Up-regulated or higher (315):
Auh, Dhtkd1, Mccc1, Snrpel1, Rpl12, Hipk1, Rnasek, Psma6, Cs, Dusp11, Uba2, Tnfsf12, Defb1, Acta2, Cubn, Acsl4, Tns1, Tpd52l1, Dab2ip, Cryz, Thnsl2, Npm1, Nedd8, Bex3, Hspe1,
Mif, Ctbp1, Rbbp7, Crem, Ndufa5, Csrp1, Plpbp, Nlgn2, Ephx1, Mtus1, Cd63, Vegfa, Rarres2, Ahcy, Abca2, Tceal9, Dusp7, Mapk6, Pck1, Gem, Cdc42, Pnrc1, Rpl10, Gpm6a, Ctsc,
Fbp1, Krt7, Col4a5, Apoe, Cnn3, Cdc42bpb, Fmo1, Lamtor2, Pnpla2, Rack1, Tmed10, Gclm, Slc4a4, S100a4, Tuba1b, Lyplal1, Tarbp2, Scd2, Cert1, Itprid2, Nme2, LOC690109, Eps8, Fhl1, Ece1,
Fbxw11, Napa, Rpl10a, Cdo1, Ndel1, Tsc22d3, Etf1, Tmem252, Mob4, Pef1, Tfrc, Rnf5, Maf, Lrpap1, Ldha, Ywhah, Tsc22d1, Luc7l2, Timm13, Cycs, Ctsd, Pgrmc1, Calm2, Cyb5b, Eif5,
Slc3a2, Tspan12, Ldhb, Chkb, Laptm4b, Cltrn, Mdh2, Cxcl10, Impact, Snx2, Ammecr1l, Atp5mc1, Bckdk, Ccn2, Cpq, Pnrc2, Gsta3, Decr1, Nupr1, Etnk1, Epb41l5, Adora3, Rps19, Armcx3, Actr10,
Bag2, Rpsa, Golga7, Nfe2l2, Ube2b, Ddc, Eif5b-ps1, Wls, Gstt3, Ces1c, Ppm1b, Spon1, Hnrnpk, Rheb, Dyrk2, Ppp1cb, HIAT1, Akt2, Fgf9, Hspa8, Rpl23, Rbp1, Tmed9, Kdelr2, Rnaset2,
Cltc, Tnfrsf12a, Lhpp, Atp1b1, Ndrg1, Ppp2ca, Rps6, Fahd2a, Mgst1, Nnt, Sub1, Ctla2a, Cldn3, Spred2, Slc20a1, Nfib, Gtf2h5, Eif4a1, Ephx2, Hspbap1, Sdcbp, Gadd45a, Dpp7, Rfk, C5h1orf210,
Pon2, Ldhal1, Hnrnpf, Cept1, Zfand6, Hcfc1r1, Arf4, Cops9, Ptcd3, Cdc50a, Ivns1abp, Scn1b, Hprt1, Akt1, Dnajb9, Rps10, Perp, Dcn, Bhlhe40, Anxa1, Atp5mf, Comt, H1f0, Vps29, Cops4,
Apoo, Spp1, Srsf11, Slc25a33, Srsf5, Cpa3, Mpc1, Rho, Hand1, Ankrd13c, Slc4a2, Akr1b1, Hsbp1, Sparcl1, Emc10, Tpt1, Klf9, Selenof, Xylb, Prdx1, Ifngr1, Lgals3, RGD1561181, Hmox1, Anpep,
Wbp2, Ctsf, Rab5if, Myh9, Acox1, Vps25, Zfp598, Nptxr, Mxd4, Uqcrc2, Dstn, Hypk, Chmp5, Efr3a, Idh3g, Col4a1, Emc3, Chchd3, Depp1, Minpp1, Kgd4, Fkbp5, Tpm4, Nrep, Nifk,
Bcap31, Gpx3, Hadh, Slc37a4, Stmn1, Tbca, Rbm39, Slc30a9, Slc38a2, Hp1bp3, Rapgef5, Rps11, Slc22a1, Furin, Timm23, Slc2a2, Herpud1, Nat8f3, Adi1, Ethe1, Psat1, Ndfip1, Hmga2, Snx5, Gstp1,
Gk, Slc40a1, Cstb, Macroh2a1, Inmt, Cxcl11, Tram1, Plat, Acadm, Anp32e, Serp1, Dennd5a, Galnt11, Hmgn1, Bkgd, Tagln2, Plpp5, Gclc, Per1, Fads1, Lrp2, Cfl1, Ctsl, S100a16, Eif3h,
Tmed2, Vdac2, Usp2, Dnpep, Arf5, Tbce, Mcl1, Tnfsf13, Sec23b, Gsta2, Copa, Cmbl, Hbp1, Smim7, Cdk1

Down-regulated or lower (285):
Calm3, Acy1, PTHR1, Snx3, Bend5, Klk1b3, Cavin3, Clp1, Agxt2, Tacr1, Rhoa, Cisd3, Slc7a12, Ube2z, Elovl1, Nit1, Hacl1, Sod1, Akr1a1, Tmem256, Fth1, Ppa1, Bmal1, Bach1, Rab17,
Igfbp5, Hao2, Cyp2e1, Dus1l, Septin4, Crtap, Slc6a18, Slc22a5, Pdzd11, Hspa5, Acyp1, Cisd1, Selenop, Glul, Mrfap1, Bdh2, Banf1, Dhrs11, Ube2f, Pcca, Acadl, Amfr, Tmpo, Slc17a5, Sh3tc2,
Mrpl28, Atp6v1c1, Eif2s1, Dhrs1, Atp6v0e2, Ggh, Pkig, Eci3, Clpx, Nr2f2, Gc, Smad5, G6pc1, Sat2, Naxe, Snrnp27, Atp5po, Rpl35a, Spcs3, Sert1, Acsm2, Urod, Tmem147, Slc22a2, Kifc1,
Hspb6, Atp6v0b, Atp6v1a, Ip6k1, Mesd, Stmp1, Retsat, Dmac1, Fbh1, Rps15, Atp5f1c, Lgals3bp, Psmb4, Cd74, Eif4g2, Jade1, Flna, Manbal, Psma5, Pgk1, Aspa, Rpl32, Sparc, Fmo3, Anp32a,
Ncln, Ugdh, Timm21, Pts, Slc19a1, Esd, Uqcrh, Mrps16, Mcrip2, Use1, Wsb2, Arl6ip5, Smpd1, Slc25a10, Ikzf5, Dcxr, Plpp2, Gal, Ddx6, Glod5, Gucy1b2, Sostdc1, Gbe1, Tnip1, Dusp3,
Pbld1, Aldh6a1, Swi5, Lyz2, Sae1, Pah, Zeb1, Psmd2, Immt, Eef1g, Slco1a1, Aadat, Cxcl12, Atp5mc3, Pgam1, Marcks, Map4k3, Psmb3, Pnp, Ndufb8, Pmvk, Mogs, Pttg1ip, Puf60, Zfp36l1,
Ran, Cx3cl1, Ibsp, Fbxw5, LOC685548, Macrod1, Ddit4l, Uso1, Rbpms2, Copz1, Calb1, Adprs, Pecr, Acaa2, Jun, Ndufaf8, Slc22a12, Ss18, Calml4, Anapc11, Rbm25l1, Plau, Tcp1, Etfb, Epcam,
Rpl29, Prelid1, Lamp1, Rps8, Mrpl41, Mgat3, Hbs1l, C18h18orf32, Hnmt, Umod, Btbd2, Tpp1, Msl2, Sumo3, Crat, Mbd3, Txn1, Ints13, Dis3l, Coa5, Tpcn1, Gfm1, Kctd6, Tff3, Samm50,
Sdhb, Slpi, Tmem50b, Prss8, Ppp2cb, Ufsp2, Zfp644, Pfdn5, Cotl1, Dao, Igsf11, Haao, Rida, Atp5mc2, Gdi2, Akr7a3, Ciapin1, Lamtor1, Polr2c, Cib1, Ldhd, Cmtr1, LOC103690178, Babam1, Eef1b2,
Coprs, Snw1, Ankrd46, Guk1, Id2, Pklr, Slc29a3, Bsg, Ndufs7, Slc3a1, Grn, G0s2, LOC302085, Prph, Dnajc15, Slc22a18, Rab29, Pcolce, Clcnka, Id3, Prodh2, Bmp4, Clk4, Grhpr, Stradb,
UGT1A6, Npc2, Nap1l4, Taldo1, Nudt4, Nomo1, Tln1, Fam20c, Cops2, Mims1, Ndufb7, Dpp4, Vdac3, Plcg1, Gnb1, Egf, Acss2, Dio1, Tst, Atp5f1a, Cyb5a, Cbx6, Rpl6, Iah1, Sult1c2a,
Nid2, Ppp1r1a, Gabarap, RT1-Da, Pxmp2, Tollip, Tnc, Stt3b, Mrps24, Cox7b

Gene set: Sulfinpyrazone-269 mg/kg in CMC-Rat-Kidney-3d
